Set: LJP005 MCF7 3H-WH-4-025-10
Species: Homo sapiens
Database: Enrichr library LINCS L1000 Chem Pert
Set type: genes differentially expressed after treatment with a drug or compound
Resource: https://clue.io/

Up-regulated or higher (64):
CXCL3, CERK, CCL20, GOLGA8B, NGRN, CYP1B1, SERPINA1, EFNB2, DOK5, KRT5, ADAMTS1, GOLGA8A, FGFR2, CDH1, ANPEP, KRT14, FZD7, SSR3, KCTD12, GPRC5B, SFN, GJA1, KRT19, FABP7, GALC,
IGFBP5, TNFAIP6, MARCKS, RGS4, DMBT1, CASP2, GPX3, GLS, IFI6, MGP, GABRP, CXCL1, CXCL5, OLFM4, BBOX1, DDIT4, TLR2, CRYAB, IPO13, TARBP1, RAB21, BIN1, CHST15, GMDS, CD59,
PAN2, SRSF6, RNASE6, TIPARP, KRT6B, PROM1, CXCL8, LYN, ADAMDEC1, PEG10, RAP1GAP, TLR4, MMP1, ME2

Down-regulated or lower (40):
CD9, CSRP1, IGHM, CAMK2N1, MBOAT7, DUSP4, HSPA2, IGKV1-5, CA12, EGR3, EGR1, JUN, GBP1, TAP1, SLIT2, SPP1, ACTA2, PRKACB, CCN1, SUPV3L1, IL32, DNAJC12, FGFR1, HPGD, MAN2A1,
FBLN1, GNAI1, MOXD1, FKBP11, CTSK, PDLIM5, FABP4, IGKC, EGR2, CRYBG1, TNNT1, GBP2, SPINK1, MYLK, DNTT
